Silenced gene: AP1AR
Species: Homo sapiens
Database: CM4AI KOLF21J CRISPRi Gene Perturbation Atlas, Harmonizome

Up-regulated genes (261):
ZDHHC13, XKR3, ARSH, MTNR1B, ASCL1, AKR7L, TMEM204, SI, TNMD, GNG8, ANKRD17, FUT6, SYCP2, UTF1, NANS, LKAAEAR1, PTH2, EYA4, LRRC8E, TEPSIN, PRELP, SLC22A10, GPR83, CYSLTR1, ITGA10,
QRFP, YPEL4, SPOCK2, CD37, SGK2, CBR3, GSAP, PADI3, MMP12, ZSWIM3, SLC22A24, RNF17, PARP3, AHCYL2, ZMYM1, TUBAL3, USP17L7, LMNB1, CEACAM8, SSTR5, PADI6, CCDC70, CCIN, NMNAT1, ANKS4B,
GREP1, REEP2, SPMIP3, SLC9A2, ATP5IF1, GBX1, NAT16, STRIT1, ROM1, PRR15L, CMTM1, PITX2, FOXB2, ITK, TMEM176A, KL, LY6L, GATA3, STAM2, LRCH2, P2RX3, TDP1, WEE2, HIGD1C, PXDC1,
SPINT4, PLCZ1, ABCD3, AJM1, PTGDS, SPMIP10, ERAP2, DUSP29, TRIM29, SIGLEC5, SLC66A2, CD2BP2, PCDH12, AKR1D1, TNFSF10, TOMM40, FAM3D, PSCA, AFTPH, ATP5MGL, GBP2, CYP4A11, GPRC5D, WDR73, ADCY4,
ATP4B, ADGRE3, TMEM191C, KCNF1, LCN10, FRMPD2, MRPL9, DMRTC1B, CATSPER4, BTN1A1, ZNF674, SLC23A3, ZMYND10, SLC22A9, NOX3, NANOS3, DCST1, ABCA9, ZSCAN5A, HEY1, MITD1, GAGE10, LRP12, SPTLC1, SACK1C,
SLC25A41, RWDD3, ERMN, AFF3, C11orf87, FAM237A, SLITRK2, SIK1, SLC25A34, PARP10, GCNT3, CCN6, LGALS2, PRSS21, MCPH1, DDI1, TTC23, CALR3, CLDN9, GDF9, LY6G6D, KARS1, PHOX2A, LITAFD, ZNF703,
GFY, CHTF8, P2RY10, DNAH2, STMN4, FAM178B, CFAP299, CHTOP, FXYD2, WDR62, CFAP206, PGA3, NDP, NRIP2, ROPN1L, GPR20, AGAP9, RPA4, IQSEC1, COL17A1, USH1G, PCK2, KCNA2, CDCA4, ZNF529,
SLC26A7, IL23A, SLC12A5, TSHZ1, MIOX, GIMAP4, DLEU7, IZUMO4, SPRED2, NPFF, EMC7, NLRP6, HEATR9, MSC, LRRC46, TMEM45B, ZNF843, CNGA1, H4C15, MRC1, TMC8, LRRN4CL, LOXL4, BOLA2, CREG2,
SPATA9, SYNPR, CCDC107, COL20A1, SPDYE12, RAB30, PSG9, NUDCD1, DOCK6, DHH, ANXA1, ZFP92, LRRC55, NFRKB, FOXN4, ENTREP2, SLITRK6, LAMP3, SPCS3, TREML2, KIF2B, MTCP1, ZNF414, ADAP1, RASAL3,
UMOD, HIC1, SFTPB, PPP1R3A, OXCT2, MCHR1, UBE2J1, MITF, PTPN20, SIX6, CFHR3, OVGP1, RMND5A, FOXI2, HLF, RNASEL, TFCP2L1, CLEC18B, TIRAP, NYAP2, VCX3A, MDFIC2, GRAPL, UTS2, KLF10,
HS2ST1, PCDHGA3, CLK2, EFCC1, CD5, COL1A2, ZC2HC1C, ZNF365, GPR35, LRRK2, OLIG1
